Organism: Homo sapiens
Source: Enrichr library LINCS L1000 Chem Pert
Set type: genes differentially expressed after treatment with a drug or compound
Resource: https://clue.io/

Up-regulated or higher (56):
AAK1, ABHD4, ACAT2, ACTG1, ADAMTS9, ADH5, AKR1C1, AKR1C3, ALMS1, AMACR, ASRGL1, ASS1, AUP1, CA14, CD207, CENPC, CFLAR, CIRBP, COG7, COQ8A, CPA4, CUL4A, CXCR3, DENND3, DOCK6,
DVL1, DYNC2LI1, EBP, EPB41L1, EPS8L2, ERLIN1, FAM184A, GABBR2, GRID2, GTF2H2B, GZMA, HTT, L1CAM, L1TD1, LHCGR, LMF2, MAPKAPK2, MELK, MLEC, MRPS16, MRPS2, PLPBP, RAI14, RECK, REEP5,
STK38, TICAM1, TMCO1, TMEM230, UBR5, WSB1

Down-regulated or lower (32):
- RARB (retinoic acid receptor beta)
- CD40 (CD40 molecule)
- GZMK (granzyme K)
- GGCX (gamma-glutamyl carboxylase)
- APBB2 (amyloid beta precursor protein binding family B member 2)
- ATP2A3 (ATPase sarcoplasmic/endoplasmic reticulum Ca2+ transporting 3)
- SMYD3 (SET and MYND domain containing 3)
- NPBWR2 (neuropeptides B and W receptor 2)
- ITGB3 (integrin subunit beta 3)
- DBP (D-box binding PAR bZIP transcription factor)
- AGL (amylo-alpha-1,6-glucosidase and 4-alpha-glucanotransferase)
- SIGLEC8 (sialic acid binding Ig like lectin 8)
- PNLIPRP2 (pancreatic lipase related protein 2 (gene/pseudogene))
- BRAP (BRCA1 associated protein)
- ATP2B4 (ATPase plasma membrane Ca2+ transporting 4)
- PTMA (prothymosin alpha)
- SPICE1 (spindle and centriole associated protein 1)
- MPP3 (MAGUK p55 scaffold protein 3)
- ST3GAL6 (ST3 beta-galactoside alpha-2,3-sialyltransferase 6)
- SHTN1 (shootin 1)
- KDR (kinase insert domain receptor)
- F3 (coagulation factor III, tissue factor)
- CD52 (CD52 molecule)
- FAM234B (family with sequence similarity 234 member B)
- GATA3 (GATA binding protein 3)
- ARHGEF6 (Rac/Cdc42 guanine nucleotide exchange factor 6)
- PMP22 (peripheral myelin protein 22)
- SOS2 (SOS Ras/Rho guanine nucleotide exchange factor 2)
- NR2F6 (nuclear receptor subfamily 2 group F member 6)
- AAGAB (alpha and gamma adaptin binding protein)
- ITM2B (integral membrane protein 2B)
- EPS8 (EGFR pathway substrate 8, signaling adaptor)

Gene list: CPC006 SW620 6H-tipifarnib-p1-10.0
